Gene list: Mouse inguinal fat 5 months vs 24 months GSE25325 aging:277
Species: Mus musculus
Database: Enrichr library Aging Perturbations from GEO
Study: GSE25325
Set type: genes differentially expressed between older and younger samples
Resource: http://www.ncbi.nlm.nih.gov/geo/

Up-regulated or higher (276):
2610016A17Rik, A130038J17Rik, Aacs, Acaa1a, Acadm, Acsl1, Acta2, Adh1, Adig, Adipoq, Adissp, Agpat2, Ahnak, Ak2, Ak3, Alad, Alas1, Aldh1a7, Aldh2, Aldh6a1, Aldoa, Amotl1, Amy1, Amy2a5, Angptl4,
Anxa2, Anxa5, Aoc3, Aplp2, Apmap, Apol6, Aqp1, Atp5f1b, Atp5f1c, Atp5mc3, Atp5mf, Atp6v1e1, Atraid, Bag1, BC002163, Bckdha, Blcap, Bscl2, Ca3, Carhsp1, Cav1, Cavin2, Cavin3, Ccdc3, Ccdc80,
Cd151, Cd164, Cd1d1, Cd59a, Cd81, Cdo1, Ces1d, Ces1f, Cfd, Chpt1, Chst1, Cib2, Cidec, Cish, Col15a1, Col4a1, Col4a2, Comt, Cox4i1, Cox5b, Cox6a1, Cox6b1, Coxfa4, Crip2, Cs,
Scp2, Ctnna1, Cyb5a, Cyb5b, Cyp2e1, Cyp2f2, Dbi, Dbp, Dgat2, Dnajc15, Gpt, Dpt, Dram1, Dtnbp1, Ech1, Eci1, Eepd1, Eif4ebp1, Emp1, Enpp5, Esam, Etfa, Etfb, Fabp4, Fads1,
Fah, Fbxo21, Fcgrt, Fgfrl1, Fkbp9, Gabarapl1, Ghr, Ginm1, Gja1, Glb1l2, Gpihbp1, Gpt2, Gpx1, Gpx3, Gpx4, Grina, Gsta3, Gstk1, Gstm2, Gstz1, H2ac19, H2bc11, H2bc7, H2bc9, H6pd,
Hadhb, Hba-a1, Hbb-bs, Hbb-bt, Hibadh, Hint2, Hsd11b1, Hsd17b4, Hsd3b7, Hspa9, Hspb8, Hspg2, Htra3, Idh1, Ifi27, Ifi27l2a, Igfals, Igfbp4, Igfbp5, Inmt, Iscu, Ivd, Klf9, Krt27, Krt33a,
Krt34, Krt71, Krt86, Krtap3-1, Krtap7-1, Lep, Lgals1, Lims2, Lmo4, LOC102639841, Lonp2, Lpgat1, Maged1, Mcee, Mfn2, Mgll, Mgst1, Mgst3, Mknk2, Mmd, Mocs1, Mocs2, Mrap, Mrps6, Mt1,
Ndrg2, Ndufa10, Ndufa7, Ndufb6, Ndufb8, Ndufs3, Ndufs7, Ndufv1, Ndufv3, Nfe2l1, Nnat, Nnmt, Npr3, Nrbp2, Nupr1, Oat, Orm1, Ormdl3, Oxct1, Palmd, Park7, Pdha1, Pgm2, Phlda3, Pim3,
Plin4, Plpp3, Pnpla2, Ppa1, Pparg, Ppm1a, Ppp1r1a, Prdx5, Prelp, Prkaca, Prkar2b, Prnp, Prxl2a, Ptp4a1, Pttg1ip, Tns1, Pygb, Rab2a, Rarres2, Reep5, Rgcc, Rhbdf1, Rnf11, Rpl41, Rragc,
Rras, Rtl8a, S100a1, S100a11, Scd1, Serinc1, Serpine2, Sfxn1, Sh3glb2, Slc1a3, Slc24a3, Slc25a10, Slc27a1, Slc5a6, Slc7a10, Smoc1, Sncg, Sod2, Xdh, Sort1, Sparc, Sspn, Sult1a1, Syap1, Syp,
Taldo1, Tenm4, Timp3, Timp4, Tmem109, Tmem120a, Tmem182, Tmem205, Tmem43, Tmem45b, Tpi1, Trf, Tspo, Tuba1a, Tuba1b, Txnip, Ubb-ps, Ubg, Uqcr10, Uqcr11, Uqcrc1, Uqcrc2, Vegfb, Xbp1, Ywhab,
Zfand3

Down-regulated or lower (324):
Tagln2, Ppp1r18, Grcc10, Npm3-ps1, H2ac10, Cd3g, Hvcn1, Ubl5, Rgs10, Stxbp2, Arpc1b, Gm12816, Eif1, Lmo2, Rap1b, Rpl36al, Rpl36a, Rpl26, Tpd52, Sirpa, Rps24, Nme1, Fcrla, Dazap2, H2-Oa, Rps11,
Icam1, Csk, Clec2d, Sec61g, Scamp2, Rps29, H2-DMb2, Il4i1, Serpina3g, AI467606, H2-DMa, Gm6988, Mmp14, H2ac13, Ifitm3, Gm6548, Vav1, H2-DMb1, Gm2a, H2ac15, Rn18s, Mapre1, mt-Nd4, Hnrnpm, Lsm4,
Rps3, Prr13, H2ac20, Rpl37, Arhgap45, Gm10029, Neat1, Rpl18a, Fxyd5, Rplp2, Gm4832, Mup2, Vps28, Psmb1, Arpc5, St6gal1, HIST1H2AP, Rpl29, Shisa5, Tbc1d10c, Klf2, Arpc2, Nsa2, Eef1a1, Ly86,
Hnrnpc, Ptpn6, Rpl31, Pld4, Zfas1, Zyx, Krtcap2, Gpr18, Plac8, Cd3d, Rcsd1, Gimap1, Ldb1, Stk17b, Fam78a, Rpl39, Hnrnpab, Napsa, Cyth4, Rps16, Actn1, Rps3a1, Aprt, Hsp90ab1, Rnu6,
Rac2, Thy1, Tmem176b, Rpl32, Rps19, Ssr4, Actb, Fcer1g, Casp1, Rpl27a, Pomp, Pla2g15, Lypla2, mt-Cytb, Ccl21a, H2-T23, Rnaset2b, Atp2a1, Dok3, Tnfrsf13c, Rps21, Otulin, Rps4x, Tnni2, Mcl1,
Prkacb, Ptpn18, Rpl28, Plcg2, Chchd10, Lgals3, Man2b1, Cytip, Rps15, Rpl9, Rab8b, Il11ra1, Ccl19, Ftl1, Erdr1x, Ifi30, Bcl6, Rps13, Uba7, Laptm5, Psmb8, Selplg, Grk2, Smarcd2, Coro1a,
Grn, Eef1g, Hsp90b1, Serpina3n, LOC100041504, Sema4a, Bcl2a1b, Actr3, Psma2, Cd52, Unc93b1, Rps12, Glycam1, Snx8, Cotl1, Rpl19, Tmsb4x, Dgka, Lbh, Xlr4a, Prr33, Tmsb10, Lck, Btla, Acta1,
Ly6a, Bcl2a1d, H2-Ob, H2-Eb1, Satb1, Psme1, Lgmn, Smap2, Ccl8, Pfdn5, Btg1, Nrm, Rpl23, Ctsw, Ctsh, Cd3e, C1qb, Rpl38, Cd74, H2-Aa, Rps5, Rps26, Rps6, Lpl, Mzb1,
Cstb, Rnf187, Psmb9, Serinc3, Arhgef3, Apoe, Dynll1, C3, Rps7, Lrp10, Fcmr, Rps2, Emp3, Rplp1, Cd37, Cfp, Maf1, Mrc1, Npm1, Ddx39b, Arhgap30, C1qa, Rpl34, Cd79b, Cd72,
Rpl10a, Jpt1, Rpl18, Rps10, Ly6c1, Stk4, Tubb5, Rps14, Macroh2a1, Cox7a2l, Ctsc, Rpl12, Pvalb, Psap, Atp2a3, Was, Col1a1, H2ac12, Tnnc2, H2ac22, H2-Ab1, Sem1, Map3k1, Lyz1, Sirt7,
Plekha2, CCL21C, Arhgdib, Irf8, Acss1, Klhl6, Rpl35, Cd209b, Cxcl13, Snx2, Eif3f, Tmem200b, Alox5ap, Atp6ap1, C1qc, Mup1, Ywhaz, Lpxn, Pdia3, H2-M2, Hspa8, Slpi, Prkd2, Eef1b2, Atp1a1,
Rps8, Ccl9, Rps9, Ly6d, Ccr6, Mup6, Wdr1, Sash3, Samd9l, Apol7c, Mmp2, Sell, Sdc3, Irag2, Skap2, Eeig1, Uba52, Arpc3, Pip4k2a, Rpl3, Ugcg, Cd8b1, Irf2, Fscn1, Zfp36l1,
Ccl5, Erp29, Rps12-ps24, H2az1, Npm3, Rpl27, Cyba, Gnai2, Lyz2, Ltb, Ly6e, Prkcb, Btk, Rpl24, Pnpla3, Rps25, Mif, Pgs1, Atp1b3, H2ac7, Nup210, Pfn1, Sh3bgrl3
